Organism: Homo sapiens
Source: Harmonizome dataset Carcinogenome Chemical Perturbation Carcinogenicity Signatures
Set type: small molecule perturbation
Association: gene-small molecule perturbation associations by differential expression of gene following small molecule perturbation
Measurement: gene expression by L1000 assay

Increased expression (24):
- KDM5A (lysine demethylase 5A)
- NR3C1 (nuclear receptor subfamily 3 group C member 1)
- LRPAP1 (LDL receptor related protein associated protein 1)
- CHN1 (chimerin 1)
- PLSCR3 (phospholipid scramblase 3)
- KIF5C (kinesin family member 5C)
- CRLF3 (cytokine receptor like factor 3)
- PAGE4 (PAGE family member 4)
- NDNF (neuron derived neurotrophic factor)
- SRD5A2 (steroid 5 alpha-reductase 2)
- MDFIC (MyoD family inhibitor domain containing)
- DHDDS (dehydrodolichyl diphosphate synthase subunit)
- LEP (leptin)
- BHMT2 (betaine--homocysteine S-methyltransferase 2)
- LSM6 (LSM6 homolog, U6 small nuclear RNA and mRNA degradation associated)
- KIF3A (kinesin family member 3A)
- ANGPT1 (angiopoietin 1)
- TATDN2 (TatD DNase domain containing 2)
- CXCR4 (C-X-C motif chemokine receptor 4)
- COPZ2 (coat protein complex I subunit zeta 2)
- SLC39A7 (solute carrier family 39 member 7)
- NEFH (neurofilament heavy chain)
- SLC16A7 (solute carrier family 16 member 7)
- DCAF16 (DDB1 and CUL4 associated factor 16)

Decreased expression (14):
- DNAJA3 (DnaJ heat shock protein family (Hsp40) member A3)
- RPS4Y1 (ribosomal protein S4 Y-linked 1)
- VAT1 (vesicle amine transport 1)
- ZBTB35 (zinc finger and BTB domain containing 35)
- PLIN2 (perilipin 2)
- NGRN (neugrin, neurite outgrowth associated)
- TFRC (transferrin receptor)
- KATNBL1 (katanin regulatory subunit B1 like 1)
- ZNF263 (zinc finger protein 263)
- SNX7 (sorting nexin 7)
- TUBG2 (tubulin gamma 2)
- ACTR1B (actin related protein 1B)
- DUOX2 (dual oxidase 2)
- MTO1 (mitochondrial tRNA translation optimization 1)

Gene list: CRCGN015_HEPG2_48H:O06
UnTrt perturbation at 48 h in HEPG2 (Carcinogenome)
